C19orf12
Homo sapiens, CM4AI KOLF21J CRISPRi Gene Perturbation Atlas, Harmonizome

Up-regulated genes (226):
ABCA10, ADRA1B, AGTR1, AKR1B10, AKR1B15, AMDHD2, AMIGO1, ANKRD22, AP4M1, APOBEC3A, APOBEC4, AQP9, ASB4, BTNL8, C1QL4, C3orf22, C7orf33, CD180, CD22, CEACAM7, CELSR2, CEMP1, CFAP206, CHRNA6, CLDN11,
CLEC14A, CNGB1, COXFA4L2, CRTAM, CSKMT, CTAG2, CTRB1, CTSW, CUL9, CUZD1, CXorf38, DBX2, DDRGK1, DEFB1, DEFB106B, DEFB124, DEPP1, DMRTC1B, DRD2, DUXA, EBLN1, ECHDC2, EEF1A1, EFCAB9, ELOA2,
EMB, ENPP6, FAM180A, FAM240A, FGF2, FNDC4, FOLR2, FOXC2, FOXS1, FSCN2, FZD4, GGT5, GHRH, GJA10, GLB1L, GLYAT, GP5, GP9, GPAT2, GPD1, GPR179, GPR26, GRIA2, GRK7, GSDMC,
HAL, HIKESHI, HSD3B2, IFNE, IFNL3, IL36R, IL6, INHBB, IRF2, ISG15, ITGA8, KCNA7, KCNJ16, KCNMA1, KDM1A, KRT14, KRT72, KRTAP5-9, LIMK1, LOC124903317, LRFN2, LRRC14B, LRTM3, LTB4R2, MACROD2,
MCEMP1, MDM4, MED4, MIS18A, MPV17L2, MS4A14, MUC22, MYF6, MYOM3, NCAPG2, NCR3, NFATC3, NHERF4, NLRP9, NOTCH2NLB, NUP153, NUP43, ODR4, OR2L2, OR2W3, OR51B2, OR5A2, OR5AN1, ORC6, OSBPL3,
OTUD6A, OXLD1, PACS2, PADI1, PAGE2B, PCDHAC2, PCDHB11, PGLYRP2, PGM5, PIWIL3, PLCB3, PLEK, PNMA5, POLQ, PPDPFL, PROM1, PROP1, PRR18, PRRC1, PRSS22, PTGDR2, PTPN22, RAB41, RAB9B, RGPD1,
RNF113A, RNF151, RRAD, RTL9, RUSC2, S100A1, SCGN, SDR16C5, SERPINC1, SFTA2, SGTB, SH2D1A, SHOX2, SLC12A3, SLC17A3, SLC25A5, SLC26A1, SLC35E2B, SLC68A1, SLIT1, SLITRK2, SLURP2, SMIM31, SMIM43, SNAPC1,
SPANXC, SPDEF, SPDYC, SPDYE3, SPEM1, SPICE1, SPINK4, SPSB3, STRA8, STX19, STX3, TACSTD2, TAF6L, TAF7L, TAS2R42, TEX13A, TFB1M, TFF2, TGM5, TGM6, THEM5, THY1, TLR9, TMEM151B, TMEM245,
TMEM72, TMPRSS13, TNFRSF14, TNFRSF17, TNIP3, TPRX1, TREM1, TRIM31, TRIM60, TRIM7, TSPAN1, TSPAN11, TSPAN32, TTC19, TTR, VAX1, WAPL, WDR38, XCL1, XCR1, YY1AP1, ZBED6, ZC3H11D, ZNF366, ZP2,
ZSWIM2
